Gene set: CPC006 NCIH2073 6H-dexamethasone-10.0
Species: Homo sapiens
Database: Enrichr library LINCS L1000 Chem Pert
Set type: genes differentially expressed after treatment with a drug or compound
Resource: https://clue.io/

Up-regulated or higher (83):
ABHD2, ACTL7B, ACTL8, ADH5, AHNAK, AKT3, AMDHD2, AP1M2, APBA1, ARFIP1, ARHGAP25, ARHGEF2, ARID5B, ARPC2, ASB4, ASXL2, ATF7IP, AURKA, BABAM2, BBX, BCAP29, BGN, BRF2, C11orf71, CACNB1,
CACNG4, CACNG5, CAPZA2, CASP6, CCDC59, CCHCR1, CCNB2, CD6, CENPS, CIB2, CLDN18, CLEC16A, CREBZF, CYB561, DCAF6, DHX9, DLK2, DNASE2, DPH2, DPT, DSC2, DYNLT1, DYRK1B, EDA, EPB41L2,
EPS15, FKBP1A, FRZB, GLP2R, HEBP1, HNRNPH2, LAP3, LGI1, PCM1, PIP4K2B, PKLR, PRCP, PYCR1, RAB27A, RBMX, RETREG2, RRN3, SORBS3, TIPARP, TRAPPC3, TRIM13, UTP25, WDR26, WNT7A, WSB2,
YJU2, ZNF93, ZNHIT1, ZRSR2, ZSCAN12, ZSCAN16, ZYX, ZZEF1

Down-regulated or lower (53):
FAM149A KCNJ12 ALDH3A2 HUNK PYGL UBR7 AP3S2 FGA RAC2 CLCNKB ADCY2 DDAH1 ALDH7A1 CYP4F11 NR3C1 MMP2 AASS PIGF ZNF83 CDKN2D CYP3A43 NPC1 BHLHE40 SMC1A KIAA0485
PTK2B PARD3 ID4 CPD LYST TANC2 NPRL3 FDFT1 FBXO9 CARMIL1 VEGFA CREB1 PRPF18 MARS1 XBP1 ZNF821 ASMT HBB HUS1 TDRD3 CTNS KDM4A SH3BP5 BMP7 ASAH1
ARHGAP35 TM9SF1 LSM14A
